Organism: Homo sapiens
Source: Enrichr library LINCS L1000 Chem Pert
Set type: genes differentially expressed after treatment with a drug or compound
Resource: https://clue.io/

Up-regulated or higher (38):
SPARCL1 GBP2 APPBP2 KRT19 HEY1 LUM CDH11 HLA-E FABP4 AKR1C1 F5 COL4A1 ACTA2 BTG2 JCHAIN AKR1C2 TIMP3 HPGD ASPN AZGP1 PLA1A KDM3A TSPAN13 EGFL6 MXRA5
MTSS1 SLC2A10 RGCC A2M AQP1 ANOS1 MAP3K5 RGS5 SERPINF1 LDLR SNAP25 MGP LXN

Down-regulated or lower (21):
- GPI (glucose-6-phosphate isomerase)
- RRM2 (ribonucleotide reductase regulatory subunit M2)
- ADORA2B (adenosine A2b receptor)
- LDHB (lactate dehydrogenase B)
- HPRT1 (hypoxanthine phosphoribosyltransferase 1)
- GTPBP8 (GTP binding protein 8)
- AQP3 (aquaporin 3 (Gill blood group))
- S100A2 (S100 calcium binding protein A2)
- UBE2S (ubiquitin conjugating enzyme E2 S)
- CGRRF1 (cell growth regulator with ring finger domain 1)
- ENO1 (enolase 1)
- ELANE (elastase, neutrophil expressed)
- RRS1 (regulator of ribosome synthesis 1)
- RFC2 (replication factor C subunit 2)
- CCT2 (chaperonin containing TCP1 subunit 2)
- CXCL1 (C-X-C motif chemokine ligand 1)
- CTPS1 (CTP synthase 1)
- CCNE2 (cyclin E2)
- EIF1AX (eukaryotic translation initiation factor 1A X-linked)
- CDC42 (cell division cycle 42)
- MAPKAPK3 (MAPK activated protein kinase 3)

Gene set: LJP006 MDAMB231 24H-GSK-1059615-3.33
